Organism: Homo sapiens
Source: KnockTF
Method: differential expression after knockdown or knockout of a transcription factor or cofactor; direction is not given

Most changed genes, in the source's order (500):
PHLDA3, CDKN1A, SLC2A5, GDF15, CD70, APOBEC3H, PRODH, LCE1B, ACTA2, SPATA18, TNFSF9, ATF3, TLR7, LCE1A, TNFRSF10B, CYBB, DRAM1, CD300A, ZMAT3, CTSV, DPYSL3, CLDN10, FBN2, PLXNB2, DDB2,
MYO1A, MDM2, HLA-DQA1, CXCL13, RGS1, FAS, GLS2, IGFBP3, SH3TC1, LY86, TIMP1, MIB2, ADGRE1, CLDN1, ANKRD19P, RPS27L, CCND1, LCE1D, TUBB4A, PAGE5, CSAG1, JAZF1, FHL2, PCNX2, IER5,
FEZ1, ZFP90, SCAPER, HLA-DMB, COL7A1, SLC44A2, SORL1, HLA-DQB1, HLA-DRB6, SPINK2, SESN1, TSGA10, CXCL10, GADD45A, MIR1204, LAMP3, RGS16, PRKAR1B, CTAG2, XPC, FBXO32, LCE1E, ZBTB40, PACSIN3, SESN2,
ALOX5, ARHGAP15, PDLIM3, SOCS1, TLCD3A, SPANXA2, RNU4ATAC, ZNF79, CD9, PIK3IP1, MT1X, IFIT1, HLA-DPB1, PIDD1, CTSL, TUBB2B, MFGE8, REV3L, SHTN1, IFITM2, GYPC, DAPK1, PPM1D, LOXL4, KEL,
MYCN, DNAH1, BAX, PNOC, ZNF260, KCNN3, PIK3C2B, TICAM2, FAM167A, PLAC8, CENPV, MT1A, CCDC28B, LHFPL2, CCNG2, HOMER2, CD81, FLNB, MTARC2, BLOC1S2, RAPGEF5, RGS2, PDE4B, ATP6V1C2, RASSF6,
DHRS3, OR13D1, GALNT11, SYTL2, RINL, EDA2R, MATN1, PLA2G4C, AEN, IGFBP6, RNF19B, HLA-DPA1, ZNF585A, TXNIP, ALOX5AP, ELAPOR2, CEACAM1, SLC30A3, LOC338758, FGF9, PTPRE, NOD2, IRAG2, ZNF211, CTHRC1,
SLC35F1, PACSIN1, FAM107B, B3GNT1, SGIP1, MVB12B, ABHD1, POLR1F, NOTCH1, TCTN1, VASH2, PTPRF, NUAK2, NPL, H2BC8, SPACA3, ARHGAP22, GATM, UAP1, ZFAND2A, RNPEP, RASSF2, MTARC1, ALG1L1P, CA2,
BIRC3, MT2A, IGFBP7, NPAS1, NTNG1, DMRT2, ANXA9, PSMG3, LCE1C, LOC390595, BIVM, LILRB4, JUN, MGST2, SP140, CARD9, HLA-DOB, SMPD3, CYCS, DENND1C, ADAM28, BCAT1, ERP27, CD80, PDE5A,
ANKRA2, IL23A, ECHDC2, ZMYND12, TSKU, CTAG1A, RAB17, IFI44, TSPO, PGBD2, ASTN2, PLAC1, SUSD1, SDCCAG8, TPTE2, FABP6, JAM2, TTC39C, LAIR1, CPEB4, STAT4, ZDHHC14, CCDC110, TTLL7, FERMT2,
PTPN4, TM7SF3, MST1, MARVELD3, ARVCF, RPPH1, SPNS2, NCALD, GTF3C4, MDK, GPR132, SMYD3, BTK, FAM184A, IFI30, ANKRD36B, CPNE3, ZP3, LRIG1, GPX7, PLAUR, PTPRO, TANC1, LONRF1, CX3CR1,
CXCL9, SPATA20, GZMH, AMOT, TIGD2, SNAP47, SYNDIG1, RPF1, H4C1, BAGE3, FGD6, SPRY1, PPY, PARP8, SLC30A1, ZNF148, TXK, HVCN1, RAB30, SPANXC, MAMDC4, AHI1, DCP1B, SNX8, NRG4,
XKR3, MORN2, ANKRD20A1, CTSH, ZNF573, RIMS3, CCDC92, NOS3, TBX2, HLA-DMA, NUDT1, NTRK2, LOC347376, TP53I3, AIMP2, ZNF165, CCL5, LYL1, GGCT, PRKAB1, DOK2, CHCHD10, BAZ2B, DNM3, TFAP2C,
SERTAD1, FAAH2, ENTPD5, SACK1H, PCMTD1, SLC2A2, TAP1, STOM, S100A6, ARID4B, MTMR11, GPATCH2, DENND5A, MCPH1, LAPTM5, ISOC2, PPIA, BCAS4, PNPLA7, BTG2, DDAH1, PEBP1, ZNF34, IER3, DNAJC12,
A4GNT, KDELR2, TP53INP1, TMEM144, CHD2, CBLN2, IFITM1, TANC2, DPF3, ABHD14B, PGBD4, CCL2, LTB, ABCB6, ACAP1, TAAR5, CMBL, UBD, CSGALNACT1, ZNF669, BPNT1, NLRP11, OR51B6, TOMM7, PTRH1,
RCBTB2, UHMK1, PLEKHJ1, ZBTB43, APOBEC3B, PRKCE, AMT, ATXN7L2, GIPC1, NPM3, IFT38, APBB3, PLK2, ORAI3, LOC648987, NFAT5, LIMA1, SNORD12C, TRIAP1, CSRNP2, HNRNPA2B1, TMEM106B, SLC15A3, TUBGCP3, E2F7,
HES4, ZXDB, RBBP5, DSE, ITLN2, NBPF10, ITGA8, BLVRA, CBX3, FRS3, SIRT6, SLC8B1, ZNF281, SFN, PDCD4, FAT1, ZNRD2, PPCDC, TOB1, NSF, CYP26A1, HES6, DENND5B, HPGD, SGPL1,
COXFA4, ITPKB, GPNMB, PPIC, NINJ2, PPP1R15A, MTBP, NPAT, ZNG1C, PEA15, ZNF385B, RFX7, TPMT, PPFIA4, RPA3, SNORA5B, BATF3, LOC440335, GSTO2, LOC121952, CD163L1, ABCG2, NGB, TRIM72, PSMG4,
CHRNA1, GALNT18, MGAT3, ZNF99, DUSP9, TSC22D3, H2BC3, ALKBH8, POTEF, MGST1, PLD3, FES, PPP1R14B, ZNF276, LYPD6B, ID1, PHPT1, GPC1, ADGRL2, RAB29, ABR, ZIC1, ZNF654, NAA38, RPGRIP1L,
TFPT, SNX29P2, NAMPT, PRPF40A, LHPP, SASH3, PHKA1, GUSB, P2RX1, CCNG1, DTL, TMEM255B, CDC50A, KPNA2, RASAL1, BNIP3L, BEX5, ZNF184, HIVEP1, PLCL2, CDC42EP4, RBPJ, SELPLG, PRKCB, ASCC3,
RPL10L, RNF144B, ADAM23, ZNF385A, FAM89A, TLR6, ZNF630, FAM90A8, RAPGEFL1, CCDC24, GNS, YPEL3, RASGRP3, ERAP2, ZBTB25, FBXO28, RASSF5, ABCA1, LDOC1, ZNF627, PLEKHM2, CYS1, CRYBB1, DPF1, SLC25A23

Perturbed factor: TP53 (DataSet_03_279)
